Organism: Homo sapiens
Source: Enrichr library LINCS L1000 Chem Pert
Set type: genes differentially expressed after treatment with a drug or compound
Resource: https://clue.io/

Up-regulated or higher (20):
- CAPZB (capping actin protein of muscle Z-line subunit beta)
- CRYZ (crystallin zeta)
- HTR5A (5-hydroxytryptamine receptor 5A)
- IL22RA1 (interleukin 22 receptor subunit alpha 1)
- CEBPD (CCAAT enhancer binding protein delta)
- GUF1 (GTP binding elongation factor GUF1)
- CA14 (carbonic anhydrase 14)
- CPSF7 (cleavage and polyadenylation specific factor 7)
- KLF9 (KLF transcription factor 9)
- GPER1 (G protein-coupled estrogen receptor 1)
- CAPN10 (calpain 10)
- TAF1A (TATA-box binding protein associated factor, RNA polymerase I subunit A)
- FXN (frataxin)
- FXYD6 (FXYD domain containing ion transport regulator 6)
- ITGA8 (integrin subunit alpha 8)
- SMNDC1 (survival motor neuron domain containing 1)
- ADCY9 (adenylate cyclase 9)
- CLEC4A (C-type lectin domain family 4 member A)
- SGF29 (SAGA complex associated factor 29)
- BIRC2 (baculoviral IAP repeat containing 2)

Down-regulated or lower (26):
- FNBP1 (formin binding protein 1)
- CPOX (coproporphyrinogen oxidase)
- ARHGAP25 (Rho GTPase activating protein 25)
- EED (embryonic ectoderm development)
- ATP6V0C (ATPase H+ transporting V0 subunit c)
- STAMBP (STAM binding protein)
- TIMM9 (translocase of inner mitochondrial membrane 9)
- KLHL21 (kelch like family member 21)
- DLGAP1 (DLG associated protein 1)
- CYLD (CYLD lysine 63 deubiquitinase)
- ZMIZ1 (zinc finger MIZ-type containing 1)
- FN1 (fibronectin 1)
- AKIRIN2-AS1
- NREP (neuronal regeneration related protein)
- ASGR1 (asialoglycoprotein receptor 1)
- BSPRY (B-box and SPRY domain containing)
- PNKP (polynucleotide kinase 3'-phosphatase)
- COL18A1 (collagen type XVIII alpha 1 chain)
- TUBB6 (tubulin beta 6 class V)
- NOP14-AS1 (NOP14 antisense RNA 1)
- CPNE6 (copine 6)
- HERC6 (HECT and RLD domain containing E3 ubiquitin protein ligase family member 6)
- LPGAT1 (lysophosphatidylglycerol acyltransferase 1)
- AKR1A1 (aldo-keto reductase family 1 member A1)
- DTL (denticleless E3 ubiquitin protein ligase adapter)
- IGHM (immunoglobulin heavy constant mu)

Gene list: CPC014 MCF7 6H-BRD-K09186807-10.0
